Set: CPC013 HT29 6H-vorinostat-10.0
Species: Homo sapiens
Database: Enrichr library LINCS L1000 Chem Pert
Set type: genes differentially expressed after treatment with a drug or compound
Resource: https://clue.io/

Up-regulated or higher (127):
- EMG1 (EMG1 N1-specific pseudouridine methyltransferase)
- CPN2 (carboxypeptidase N subunit 2)
- AKAP10 (A-kinase anchoring protein 10)
- HMOX2 (heme oxygenase 2)
- CEP68 (centrosomal protein 68)
- ATF4 (activating transcription factor 4)
- STK10 (serine/threonine kinase 10)
- CCDC144A (coiled-coil domain containing 144A)
- ARIH1 (ariadne RBR E3 ubiquitin protein ligase 1)
- CCND2 (cyclin D2)
- GNAQ (G protein subunit alpha q)
- NOTCH1 (notch receptor 1)
- PAGR1 (PAXIP1 associated glutamate rich protein 1)
- ASIP (agouti signaling protein)
- GABBR1 (gamma-aminobutyric acid type B receptor subunit 1)
- CORO1A (coronin 1A)
- EDA (ectodysplasin A)
- CASQ2 (calsequestrin 2)
- MAP3K4 (mitogen-activated protein kinase kinase kinase 4)
- EPOR (erythropoietin receptor)
- CLDN15 (claudin 15)
- FAM182B (family with sequence similarity 182 member B)
- ADAM20 (ADAM metallopeptidase domain 20)
- DNAH3 (dynein axonemal heavy chain 3)
- CA14 (carbonic anhydrase 14)
- ADCK2 (aarF domain containing kinase 2)
- CEACAM3 (CEA cell adhesion molecule 3)
- PLS1 (plastin 1)
- CRH (corticotropin releasing hormone)
- DGCR8 (DGCR8 microprocessor complex subunit)
- ELK1 (ETS transcription factor ELK1)
- CRISP1 (cysteine rich secretory protein 1)
- CCNA1 (cyclin A1)
- ETV2 (ETS variant transcription factor 2)
- TEDC2 (tubulin epsilon and delta complex 2)
- AIMP1 (aminoacyl tRNA synthetase complex interacting multifunctional protein 1)
- DST (dystonin)
- POGLUT2 (protein O-glucosyltransferase 2)
- HAB1
- HNRNPH2 (heterogeneous nuclear ribonucleoprotein H2)
- DENR (density regulated re-initiation and release factor)
- ZNF586 (zinc finger protein 586)
- ACAA2 (acetyl-CoA acyltransferase 2)
- RIPOR1 (RHO family interacting cell polarization regulator 1)
- BSPRY (B-box and SPRY domain containing)
- ALAS1 (5'-aminolevulinate synthase 1)
- AKAP1 (A-kinase anchoring protein 1)
- ACADL (acyl-CoA dehydrogenase long chain)
- CELSR3 (cadherin EGF LAG seven-pass G-type receptor 3)
- GALC (galactosylceramidase)
- CLU (clusterin)
- GULP1 (GULP PTB domain containing engulfment adaptor 1)
- CCDC59 (coiled-coil domain containing 59)
- CYP2A6 (cytochrome P450 family 2 subfamily A member 6)
- DMAC2 (distal membrane arm assembly component 2)
- ALDH7A1 (aldehyde dehydrogenase 7 family member A1)
- BNIP3 (BCL2 interacting protein 3)
- ANKRA2 (ankyrin repeat family A member 2)
- APBA1 (amyloid beta precursor protein binding family A member 1)
- FBXO24 (F-box protein 24)
- IKBKB (inhibitor of nuclear factor kappa B kinase subunit beta)
- CEP72 (centrosomal protein 72)
- IGHM (immunoglobulin heavy constant mu)
- RETREG2 (reticulophagy regulator family member 2)
- TJP1 (tight junction protein 1)
- SLC25A5 (solute carrier family 25 member 5)
- BFSP2 (beaded filament structural protein 2)
- ARHGAP28 (Rho GTPase activating protein 28)
- ALDH18A1 (aldehyde dehydrogenase 18 family member A1)
- FHOD3 (formin homology 2 domain containing 3)
- ISOC1 (isochorismatase domain containing 1)
- SDHAF3 (succinate dehydrogenase complex assembly factor 3)
- CAT (catalase)
- CYP51A1 (cytochrome P450 family 51 subfamily A member 1)
- DRD1 (dopamine receptor D1)
- AURKB (aurora kinase B)
- BMP10 (bone morphogenetic protein 10)
- ALDH1B1 (aldehyde dehydrogenase 1 family member B1)
- PROS1 (protein S)
- COPZ2 (coat protein complex I subunit zeta 2)
- CAPN10 (calpain 10)
- NSG2 (neuronal vesicle trafficking associated 2)
- NREP (neuronal regeneration related protein)
- ATF5 (activating transcription factor 5)
- ARL4C (ARF like GTPase 4C)
- ESRRA (estrogen related receptor alpha)
- MELK (maternal embryonic leucine zipper kinase)
- PTMA (prothymosin alpha)
- CACYBP (calcyclin binding protein)
- COL6A3 (collagen type VI alpha 3 chain)
- GHR (growth hormone receptor)
- CD2BP2 (CD2 cytoplasmic tail binding protein 2)
- ANGPTL4 (angiopoietin like 4)
- GGA1 (golgi associated, gamma adaptin ear containing, ARF binding protein 1)
- CCKBR (cholecystokinin B receptor)
- COL18A1 (collagen type XVIII alpha 1 chain)
- DHRS12 (dehydrogenase/reductase 12)
- HSPH1 (heat shock protein family H (Hsp110) member 1)
- KYAT3 (kynurenine aminotransferase 3)
- C3orf36 (chromosome 3 putative open reading frame 36)
- APOE (apolipoprotein E)
- CDKL3 (cyclin dependent kinase like 3)
- DTX2 (deltex E3 ubiquitin ligase 2)
- ATP6V1D (ATPase H+ transporting V1 subunit D)
- BEST2 (bestrophin 2)
- TAF9B (TATA-box binding protein associated factor 9b)
- CCNA2 (cyclin A2)
- CPNE6 (copine 6)
- DAPK1 (death associated protein kinase 1)
- CD3E (CD3 epsilon subunit of T-cell receptor complex)
- ZNF593 (zinc finger protein 593)
- GSK3A (glycogen synthase kinase 3 alpha)
- DNASE1L3 (deoxyribonuclease 1L3)
- CD164 (CD164 molecule)
- BAX (BCL2 associated X, apoptosis regulator)
- CTSS (cathepsin S)
- ZNF451 (zinc finger protein 451)
- CAPN9 (calpain 9)
- KIT (KIT proto-oncogene, receptor tyrosine kinase)
- GADD45A (growth arrest and DNA damage inducible alpha)
- GALR2 (galanin receptor 2)
- GNAI2 (G protein subunit alpha i2)
- CAMKK2 (calcium/calmodulin dependent protein kinase kinase 2)
- DMWD (DM1 locus, WD repeat containing)
- C1orf35 (chromosome 1 open reading frame 35)
- CA12 (carbonic anhydrase 12)
- USP22 (ubiquitin specific peptidase 22)

Down-regulated or lower (88):
AASDHPPT, ACTR2, ADD3, AKR1C1, ALX3, APOBR, ARHGAP25, ARHGAP26, ASGR1, ASMT, ATP2C1, ATP6V0C, ATP6V0D1, ATP9A, BAHCC1, BBS7, BCAM, BEX4, BICD2, BMP4, BMP7, CAD, CASP3, CD6, CDC42EP2,
CDK5RAP3, CDKN1C, CEP57, CGA, CHD3, CISD1, CLCNKB, CSPG5, DAXX, DBP, DCAF8, DCLK2, DMAC2L, DSP, EIF2B1, EIF4A1, ELAVL1, ELK4, EML3, EVA1B, EXOSC4, EYA2, FAM149B1, FBN1, FBXO28,
FGA, FGFR2, FHL1, GGCX, GOLPH3, GPR137, HFE, JMJD6, JPT2, KCND3, KHDC4, LILRB3, LOC100170939, MAP2K3, METRN, METTL4, MNAT1, MST1R, MYO1F, NIPSNAP1, NOC2L, NOS3, NRP2, NTRK2, NUSAP1,
OR7C1, PCM1, PDE4DIP, PPM1H, PRR15L, RFX5, RPAP1, SH3BP5, SMNDC1, TMCO1, TRIO, TUBB6, VPS26C
